# MEL-18 shRNA GSE64716 mcf7:210

Organism: Homo sapiens
Source: Enrichr library MCF7 Perturbations from GEO
Set type: genes differentially expressed in MCF7 cells after a perturbation
Resource: http://www.ncbi.nlm.nih.gov/geo/

Up-regulated or higher (316):
NME4, PPP1R14B, CLIC3, TMSB10, COX8A, EID2B, LRRC37BP1, AKR1D1, NHP2, DMC1, APH1A, DNAJB6, HEBP2, TMUB1, CFAP418, MRFAP1, SPTLC1, NBDY, GSTK1, DNAJB11, INIP, ZNF652, CHRNA5, TMEM258, SLC52A2,
SUMO3, CEP15, TMX2, S100A16, PFN1, JUND, AIF1L, FTH1P3, CD24, RALB, ANXA2P1, BOP1, BLZF1, TMBIM4, TRAM1, XRCC2, CYC1, ANXA2P2, RPS27A, ACTG2, TNFRSF21, TMEM147, MYL6, TXNDC12, MAGT1,
PTRH2, LOC100128288, KLF6, ACTN4, PIGY, SNRPF, RAB32, INHBB, COXFA4, ABRAXAS1, NOL7, HPRT1, NPC2, NLRP8, EIF4G2, ZNF430, F2R, CHMP4A, TIMP1, FKBP14, ATP6V0E2, AHR, DDX51, LOC729603, CKLF,
MRPL41, HYPK, CPNE3, UQCRHL, TMSB4X, IGFBP5, OCIAD1, THOC7, SACK1H, MECOM, ARHGEF35, RPS10, PPA2, NUBPL, CLTB, LILRB1, PSMC2, CYSRT1, TFF3, DAPP1, DDB1, PRXL2A, GNAS, BASP1, GDF15,
TRIP6, LAPTM4B, PDCD7, CLDN7, NUCB1, HNRNPU, GIPC1, PA2G4, NUP160, CNIH4, DECR1, TMED3, FAM3A, HSD17B7, SRSF9, TMED9, TMEM17, PSMD14, ZNF674, GYG1, RDX, COX7A2, TUG1, ABRACL, RPS11,
PLS3, FADS1, SEM1, MRPL51, RPL24, RAB5B, TMEM97, IMP4, TMEM183BP, GPRC5A, CRISPLD2, HNRNPA1P33, IL10, BANF1, GABBR2, PCLAF, RPL7L1, SIDT2, EFHD1, HNRNPAB, RPL36AL, CST3, MSH3, SLC25A51, CDAN1,
TMEM205, BMP7, SLC44A2, POGK, GJC1, S100P, ZNF682, HNRNPA1P10, UPK2, NDUFAB1, PSME1, DKK1, HIGD2A, STARD10, OST4, SERPINH1, CLNS1A, PAXX, SLC5A6, SLC39A1, ATP5MC2, YWHAZ, PDLIM1, NME1, RMND5B,
UCP2, SLC25A1, RPS3, ATP6V1F, CD81, MCM8, GOLGA6L6, TMEM51, RPL19, AHNAK, SLC16A12, GABPB2, PEBP1, SLIRP, ROCK2, PNPT1, RBIS, KRT80, MBD4, TFRC, XTBD1, RPS19, ALDH1A3, RPS28, ZNF14,
C21orf58, RHPN2, TRMT112, RPS12, ATP6AP1, POLR2G, CLDN23, RPL11, SLC71A3P, UQCRBP1, LMOD3, POFUT1, HSP90AA1, RCC2, ATP6V0E1, PMS2P4, S100A11, CSF2RA, NEDD8, ALDH7A1, COX4I1, TBX2, ZNF738, PARK7, RACK1,
ABHD17C, RPL13AP3, FKTN, ANXA3, PAXIP1-DT, EFNA1, PRDX5, ZNF217, LINC01018, MYL12A, SLC29A2, CSRP1, ITPK1-AS1, HSPB8, LITAF, SNX3, CSTB, DAD1, BMS1P1, NUCKS1, ARL6IP5, TAGLN, DYNLL1, MANF, S100A10,
IL17RD, RN7SL1, VPS37C, SQLE, KRTCAP2, RHEB, NDUFB9, RTRAF, SNRPA1, PCMT1, PLSCR3, BLOC1S6, MIGA1, RNF181, ZNF486, STIP1, CREB3L2, THEM6, TACSTD2, IL18, LRRFIP1, CGN, LY6E, SS18L2, ARL2,
SHCBP1, COA8, ZYX, SSU72, TMEM87A, CFL1, COX5A, RHBDF1, TNFRSF12A, ADM, BCAS1, DSTN, ITIH5, TOMM7, TMEM109, CAP1, QPRT, XPNPEP3, ZNF394, SRF, C2orf69, RPL8, MACROH2A1, UPK1A, DTWD2,
USP49, TCAF1, EDF1, ATP9A, RPS6KA4, AMY1C, BTBD6, FEN1, GOLGA3, NDUFS8, MDH2, DUSP19, SRRM2, WBP2, TMEM179B, AARS1

Down-regulated or lower (284):
ALDOA, ALKBH5, ANP32B, APEH, ARHGAP1, ARL6IP1, ATIC, ATP5F1A, ATP5F1B, ATP5PB, ATP6AP2, AURKA, B2M, BAMBI, BCYRN1, BEX3, BRAT1, BRD2, BRK1, BTF3, C1QBP, CA12, CALM2, CAPN13, CBS,
CCDC59, CCND1, CCT2, CCT3, CCT7, CD151, CDC20, CDKN1A, CEBPB, CHCHD10, CHCHD2, CHLSN, CKS2, COPB1, COPS5, COX17, COX7C, CRABP2, CTSD, CUEDC1, CYP1B1, DAP3, DARS1, DDX18, DHX15,
DKC1, DNAJA1, DNAJA3, DNMT1, EBNA1BP2, EEF1A1, EEF2, EEIG1, EIF1B, EIF3B, EIF3F, EIF3K, EIF3M, EIF4A1, EIF4A2, EIF4A3, ENO1, EPRS1, ESR1, EZR, FARSB, FASN, FBP1, FKBP4, FOXC1,
FSCN1, FTL, GAPDH, GARS1, GLA, GLB1, GLO1, GPD1L, GPX4, GSPT1, GTF2A2, GTF3A, GTPBP4, GUK1, H19, H2AC19, H2AJ, H2AZ1, H3-3A, H3P6, H4C3, HACD2, HCFC1, HDDC2, HENMT1,
HES6, HEY2, HIBADH, HIGD1A, HSBP1, HSP90AB1, HSPA8, IFI6, IFITM1, IFITM2, IFITM3, IGFBP4, IL13RA1, IRF9, IRX3, ISG15, JTB, KDELR1, KDELR2, KIF20A, KRT19, KRT8, LAIR1, LAMP2, LXN,
MAD2L2, MARCKS, MARCKSL1, MAT2A, MCTS1, MIF, MLPH, MORF4L2, MRPL17, MRPL32, MRPL36, MRPS24, MYL12B, MYOF, NAP1L4, NAT10, NCOA4, NDUFA1, NDUFA8, NDUFS3, NELFCD, NHERF1, NQO1, NT5C2, OAZ1,
P4HB, PAGE2, PAGE2B, PAICS, PARP1, PCBP1, PCBP2, PCID2, PDHB, PDXDC1, PGRMC1, PHB1, PHGDH, PIK3R2, PITX1, PLIN3, POLE3, PPP2R1A, PPT1, PRSS23, PSAP, PSMB7, PTBP1, PTGES3, RAB31,
RAB7A, RAI14, RAMP2-AS1, RANBP1, RASSF7, RBM14, RHOB, RNA28S5, RPL10A, RPL12, RPL13A, RPL13AP20, RPL13AP6, RPL14, RPL15, RPL17, RPL18A, RPL21, RPL21P28, RPL27, RPL27A, RPL3, RPL31, RPL35, RPL35A,
RPL36, RPL37A, RPL38, RPL39, RPL4, RPL41, RPL5, RPL9, RPLP0, RPLP1, RPP21, RPS13, RPS14, RPS15, RPS16, RPS18, RPS2, RPS21, RPS26P11, RPS27, RPS9, RPSA, RPSAP9, RRM1, RSL1D1,
SDHA, SEC61G, SEPTIN9, SERPINA3, SET, SF3B6, SIVA1, SLC25A3, SLC25A39, SLC25A5, SLC3A2, SLC7A5, SNAR-A1, SNHG9, SOD1, SPATS2L, SPTSSB, SRRT, SRSF1, SSBP1, STAT1, STMN3, STOML2, SYNCRIP, TAX1BP3,
TCEAL3, TCEAL4, TENT5A, TFF1, TGFBI, TIMCC, TKT, TMEM106C, TMEM131, TMEM267, TMEM64, TOMM40, TOP2A, TPI1, TRIM8, TRIP13, TSEN2, TSKU, TST, TUBA1B, TUBB2B, TUBB3, TXN, UBA52, UBB,
UBP1, UGDH, UQCRQ, XBP1, YBX1, YBX3, YWHAH, YWHAQ, ZBTB33

Study: GSE64716
